CPC004 HA1E 24H-prochlorperazine edisylate-10.0
Homo sapiens, Enrichr library LINCS L1000 Chem Pert

Set type: genes differentially expressed after treatment with a drug or compound
Resource: https://clue.io/

Up-regulated or higher (51):
- ITGA2B (integrin subunit alpha 2b)
- CBLL1 (Cbl proto-oncogene like 1)
- PSG3 (pregnancy specific beta-1-glycoprotein 3)
- KAT8 (lysine acetyltransferase 8)
- GMNN (geminin DNA replication inhibitor)
- CHRDL1 (chordin like 1)
- CLCN7 (Cl-/H+ antiporter 7)
- CEP76 (centrosomal protein 76)
- CRK (CRK proto-oncogene, adaptor protein)
- CDC40 (cell division cycle 40)
- IGHM (immunoglobulin heavy constant mu)
- MAPKBP1 (mitogen-activated protein kinase binding protein 1)
- ARHGAP12 (Rho GTPase activating protein 12)
- KRT31 (keratin 31)
- ALDH9A1 (aldehyde dehydrogenase 9 family member A1)
- ITGA2 (integrin subunit alpha 2)
- COX7A2 (cytochrome c oxidase subunit 7A2)
- CACNA1I (calcium voltage-gated channel subunit alpha1 I)
- AKAP13 (A-kinase anchoring protein 13)
- GLO1 (glyoxalase I)
- NR4A3 (nuclear receptor subfamily 4 group A member 3)
- NAXD (NAD(P)HX dehydratase)
- INTS9 (integrator complex subunit 9)
- CCL8 (C-C motif chemokine ligand 8)
- CBFA2T2 (CBFA2/RUNX1 partner transcriptional co-repressor 2)
- CYTH1 (cytohesin 1)
- DKFZP434A062 (uncharacterized LOC26102)
- HUS1 (HUS1 checkpoint clamp component)
- IL12A (interleukin 12A)
- RPAP1 (RNA polymerase II associated protein 1)
- AK2 (adenylate kinase 2)
- KCNJ16 (potassium inwardly rectifying channel subfamily J member 16)
- TAPBPL (TAP binding protein like)
- DLGAP4 (DLG associated protein 4)
- NRTN (neurturin)
- DSG2 (desmoglein 2)
- NOTCH1 (notch receptor 1)
- PGM1 (phosphoglucomutase 1)
- ERLIN1 (ER lipid raft associated 1)
- CLEC1B (C-type lectin domain family 1 member B)
- GNB5 (G protein subunit beta 5)
- FAH (fumarylacetoacetate hydrolase)
- DYNC1LI2 (dynein cytoplasmic 1 light intermediate chain 2)
- ALDOA (aldolase, fructose-bisphosphate A)
- APOE (apolipoprotein E)
- NPHP4 (nephrocystin 4)
- BATF (basic leucine zipper ATF-like transcription factor)
- HUNK (hormonally up-regulated Neu-associated kinase)
- PRPF18 (pre-mRNA processing factor 18)
- KCNAB1 (potassium voltage-gated channel subfamily A regulatory beta subunit 1)
- NCR1 (natural cytotoxicity triggering receptor 1)

Down-regulated or lower (46):
ZP2, ABHD5, ARHGDIA, POLR1HASP, DEPDC1, CHST3, CREBBP, ARPP19, ZPBP, ARID1A, CENPS, PLPP1, NRG1, CNOT1, NOLC1, ZSCAN12, ATG14, ZNF93, FKBP14, ATF7IP, ARHGEF2, ZNF84, ZNHIT1, BGN, LSM14A,
KDSR, ARHGAP15, DOCK6, BRD4, BRD7, ZNF839, SLCO5A1, ZNF862, CHRNG, GOLPH3, AKR1C1, ZRSR2, ZYX, ATP4B, ZMYM2, CNPPD1, CERS4, CLDN7, ZSCAN16, NOP14-AS1, BLNK
